Ibutilide
Homo sapiens, Harmonizome dataset DeepCoverMOA Drug Mechanisms of Action

Link: https://pubchem.ncbi.nlm.nih.gov/compound/60753
Set type: drug perturbation
Association: gene-small molecule associations by differential expression of gene following small molecule perturbation
Measurement: protein expression by mass spectrometry

High expression (100):
ATXN7L3, PRKD2, ZNF799, ZW10, BUD23, ABHD15, SMTN, UBR4, TTC9C, SH3BGRL2, TMEM175, CLK4, UBE3B, PML, CCT6A, POLR1H, SLC30A6, FOXP1, CKS1B, YIPF6, SNAPC3, DMD, FRY, ARHGEF40, SUGCT,
CNOT8, ZNF516, IL10RB, CTNND2, SNX21, GAB1, FKBP1A, TSLIG1, PBLD, PRKCQ, USP46, IFT43, F13A1, RPL37, TFDP2, TNS1, GRAMD1A, CEP85, B3GALNT1, SGTA, SNX1, MFSD8, BCL7C, SNPH, LRP5,
RSF1, WDR5B, NIP7, TPM1, RGS12, ABCB10, COPRS, ZNF8, CDC42EP3, YAE1, SLC35F3, C2orf42, C1orf52, DAAM1, DOCK5, FBXO46, TMPO, SELENBP1, RNF149, TCF7, ATE1, NDUFAF6, ANXA2, FBXL15, SEC22A,
KLHL15, PNPT1, SUMO2, C1orf226, DIRAS1, CTPS1, ALDOC, SORBS1, FTL, DENND4B, ZNF483, ZNF611, RGPD8, ENPP1, SIK2, DAB2, TAF1D, BBS2, STARD3NL, RAD54L, MED10, MDM2, PDP2, CEP44, CPEB2

Low expression (99):
- DDX46 (DEAD-box helicase 46)
- CALD1 (caldesmon 1)
- SQSTM1 (sequestosome 1)
- HECW1 (HECT, C2 and WW domain containing E3 ubiquitin protein ligase 1)
- INO80D (INO80 complex subunit D)
- ZC3H14 (zinc finger CCCH-type containing 14)
- RGN (regucalcin)
- SIVA1 (SIVA1 apoptosis inducing factor)
- FLYWCH1 (FLYWCH-type zinc finger 1)
- VASN (vasorin)
- LTA4H (leukotriene A4 hydrolase)
- ABCC9 (ATP binding cassette subfamily C member 9)
- TUBA1C (tubulin alpha 1c)
- ADGRA3 (adhesion G protein-coupled receptor A3)
- PLCD1 (phospholipase C delta 1)
- SOCS2 (suppressor of cytokine signaling 2)
- IRAK1 (interleukin 1 receptor associated kinase 1)
- STING1 (stimulator of interferon response cGAMP interactor 1)
- RGP1 (RGP1 partner of RAB6A GEF complex)
- CYP4F11 (cytochrome P450 family 4 subfamily F member 11)
- IFRD1 (interferon related developmental regulator 1)
- C15orf61 (chromosome 15 open reading frame 61)
- ZNF12 (zinc finger protein 12)
- HDAC1 (histone deacetylase 1)
- OGT (O-linked N-acetylglucosamine (GlcNAc) transferase)
- ABRAXAS1 (abraxas 1, BRCA1 A complex subunit)
- ABHD2 (abhydrolase domain containing 2, acylglycerol lipase)
- CA8 (carbonic anhydrase 8 (inactive))
- CLIC3 (CLIC family member 3)
- DCAF5 (DDB1 and CUL4 associated factor 5)
- PDE5A (phosphodiesterase 5A)
- RNF13 (ring finger protein 13)
- SLC25A44 (solute carrier family 25 member 44)
- BCORL1 (BCL6 corepressor like 1)
- SIAH2 (siah E3 ubiquitin protein ligase 2)
- AUNIP (aurora kinase A and ninein interacting protein)
- DTX2 (deltex E3 ubiquitin ligase 2)
- ABL1 (ABL proto-oncogene 1, non-receptor tyrosine kinase)
- NSUN3 (NOP2/Sun RNA methyltransferase 3)
- MTMR8 (myotubularin related protein 8)
- PYCR3 (pyrroline-5-carboxylate reductase 3)
- HLA-B (major histocompatibility complex, class I, B)
- UXS1 (UDP-glucuronate decarboxylase 1)
- UBXN8 (UBX domain protein 8)
- ABCD4 (ATP binding cassette subfamily D member 4)
- EFCAB14 (EF-hand calcium binding domain 14)
- ZRSR2 (zinc finger CCCH-type, RNA binding motif and serine/arginine rich 2)
- FHIP1A (FHF complex subunit HOOK interacting protein 1A)
- JARID2 (jumonji and AT-rich interaction domain containing 2)
- AAMDC (adipogenesis associated Mth938 domain containing)
- NDUFS7 (NADH:ubiquinone oxidoreductase core subunit S7)
- H2AX (H2A.X variant histone)
- DXO (decapping exoribonuclease)
- ATP9B (ATPase phospholipid transporting 9B)
- RPS29 (ribosomal protein S29)
- FERRY3 (FERRY endosomal RAB5 effector complex subunit 3)
- MARCHF7 (membrane associated ring-CH-type finger 7)
- DPY30 (dpy-30 histone methyltransferase complex regulatory subunit)
- NUDT18 (nudix hydrolase 18)
- WHAMM (WASP homolog associated with actin, golgi membranes and microtubules)
- COA3 (cytochrome c oxidase assembly factor 3)
- DDX11 (DEAD/H-box helicase 11)
- SLC2A3 (solute carrier family 2 member 3)
- BBS9 (Bardet-Biedl syndrome 9)
- DRC4 (dynein regulatory complex subunit 4)
- USP40 (ubiquitin specific peptidase 40)
- ORMDL1 (ORMDL sphingolipid biosynthesis regulator 1)
- ROBO3 (roundabout guidance receptor 3)
- DEPDC7 (DEP domain containing 7)
- MRFAP1 (Morf4 family associated protein 1)
- RNASEH2C (ribonuclease H2 subunit C)
- NPHP4 (nephrocystin 4)
- MYH7B (myosin heavy chain 7B)
- POP1 (POP1 ribonuclease P/MRP subunit)
- BORA (BORA aurora kinase A activator)
- FAU (FAU ubiquitin like and ribosomal protein S30 fusion)
- SAMD8 (sterile alpha motif domain containing 8)
- ITGB2 (integrin subunit beta 2)
- LIPA (lipase A, lysosomal acid type)
- NES (nestin)
- NFKBIL1 (NFKB inhibitor like 1)
- CDC25B (cell division cycle 25B)
- SH2D5 (SH2 domain containing 5)
- ELMO2 (engulfment and cell motility 2)
- BRCA1 (BRCA1 DNA repair associated)
- PLAU (plasminogen activator, urokinase)
- LZTR1 (leucine zipper like post translational regulator 1)
- DDX1 (DEAD-box helicase 1)
- ZFYVE21 (zinc finger FYVE-type containing 21)
- OGG1 (8-oxoguanine DNA glycosylase)
- DDX39A (DExD-box helicase 39A)
- CWF19L2 (CWF19 like cell cycle control factor 2)
- PAXX (PAXX non-homologous end joining factor)
- CPNE7 (copine 7)
- BPGM (bisphosphoglycerate mutase)
- MED19 (mediator complex subunit 19)
- TAPBP (TAP binding protein)
- CEP63 (centrosomal protein 63)
- BAG1 (BAG cochaperone 1)
